# Wfs1 KO mouse GSE33372 sample 831

Organism: Mus musculus
Source: Enrichr library Gene Perturbations from GEO
Set type: genes differentially expressed after knockdown, knockout, mutation or overexpression of the named gene
Resource: http://www.ncbi.nlm.nih.gov/geo/

Up-regulated or higher (335):
Necab3, Or4k37, Hhip, Or11h4b, Amd1, Or10al4, H3c4, Il10, Chil4, Mir19a, Cyp2j12, Rangrf, Vmn1r152, Mfap4, Ceacam1, Dsg1c, Zfp273, Or8g37, Gm5796, Or8b12c, Or5m11b, Armcx3, Zfp758, Zfp979, Zfp386,
Btbd35f5, Or52ab2, Serpinb3c, Or52j3, Myef2l, Zfp85, Zfp820, Vmn2r56, Or10a3b, Gbp2, Lhfpl1, Or8k21, Fbxw20, Rpa3, Npas4, Ifi213, Or5h17, Gsta5, Slco4c1, Psg22, Or5an10, Tbr1, Or56b34, Vmn2r77, Eif1ad6,
Snord58b, Glyat, Or8w1, Snora75, Or6c213, Or5d37, Or52n2c, Ccdc192, Lipk, Cavin2, Lrrc19, Snord73a, Igkv10-96, 1700013H16Rik, Prss21, Ct55, Vmn1r203, Or13a24, Or7g22, Defb9, Gm5800, Pcdhb11, Defb5, Efhd1, Mup5,
Ighv3-6, F630048H11Rik, Defb10, Snord14e, Flg2, Or2ak4, Pramel4, Vmn1r8, Naaladl2, Scgb1a1, Scn4b, Zfp1008, Tmprss11b, Cyp2c65, Cd74, Pcdhb22, Or5w19, Or8k20, Il2, LOC100038947, Or5ak24, Or9m1, Or4c126, Or6c70, Mir18,
Mrgpra7, Vmn1r222, Spp1, Samt1, Or6c209, Dsg1b, Smim20, Plscr1l1, Gm6020, Or56a3, Vmn1r48, AF366264, Fads2b, Gm4297, Mir301, Snord96a, Catsperb, 7120482A17Rik, Olfr908, Xlr4c, Nr1h5, Il22, Vmn1r53, Or6c212, Wfs1,
Ndnf, Txlng, Impdh2, Mucl2, Or11g27, Mir325, Or4k15b, Mir148b, Or7g19, Snord68, Rdh18-ps, Vmn1r23, Rps13, Gm17449, Ifi205, Or5ac24, Krabd5, Or10j27, Slc5a7, Or52e4, Pramel6, Scgb2b2, Rnase2a, Klri2, Bloc1s3,
Fndc8, Nps, Or6c88, Or10ab5, Brd8dc, Ttc5, Or10al5, Oas1d, Arhgdib, Nat2, Or8k35, Mir126a, Naip5, Or11h23, Atg4a, Or9a7, Crygb, Ppih, Or6c38, Or7e174, Snord73b, Ctsq, Or8k32, Or4a78, Cyp3a44,
Or5p58, Klra19, Or8h8, Serpinb6d, Ms4a7, BC117090, Gpr87, Mir101b, 4933436I01Rik, Ccl27a, Meig1, Vmn2r-ps11, Igk-V1, Snord37, Trgv1, Or1j13, Zfp455, Sirpd, Trgv4, Tph2, Or7e168, Prg4, Hdac8, Tac2, Gm9805,
Cybb, Depdc1a, G530011O06Rik, Ankrd49, Rassf9, Cfhr2, Gm2042, Or5b112, Mir182, Cxcl13, Themis, Or5d18, Rnu5g, Slc15a2, Fgl2, Pou4f1, Il7, Or5ac19, Or4k42, 4930519F16Rik, Duox2, Ceacam2, Or8d1, Amy2a4, Clec2e,
Taar7b, Prkcq, Mir99a, Gm7444, Gm2237, Cftr, Vmn1r214, Vmn1r201, Or2d3, Defa6, 4930581F22Rik, Ndufs6, Gm10649, Semp2l2b, Efhb, Sva, Or13a27, Rtl1, Or5b99, Platr8, Or52e19b, Cyp2b10, Cyp4f16, Snord1b, Cpxcr1,
Sult2a8, Or5p62, Aadacl4fm1, C87414, Sdr16c6, Or51t4, Prss59, Trim13, Zfp986, Mir488, Nwd2, Ccl12, Tas2r114, Vmn2r51, Gm21953, Cma2, Ramp3, E330037G11Rik, Zfp39, Vmn1r218, Or5p4, Pop4, Gpr151, Ube2v1, Zfp934,
Gm13648, Sult2a6, Or8b46, Or4c11c, Vmn1r72, Raet1b, Or6c206, Or5p57, 1810009J06Rik, Glipr1l1, Sprr2h, Cyp4a12a, Or1o3, Vmn1r36, Sh3bgrl2, Etnppl, Vmn2r61, Or51f1, Lyz2, Slc10a6, Ighv1-53, Pcp4l1, Mup2, Pbsn, Gm12888,
Ugt2a2, Speer4d, Pira2, H2-Q6, Vmn1r232, Ano1, H2-Ab1, Or9i2, Or1j17, St6galnac1, Zfp974, Rpp25, Vmn2r110, Or4c115, Snord35a, Or2l13, Or5p73, Gng8, BC080695, Lrrc55, Slc17a7, Gm10551, Ptgs2, Wdr88, Or14c43,
Cyp2a12, Ccdc152, Gm3893, Ranbp3l, Or2d2b, Mphosph6, Snora33, Chrna3, Cyp4a31, Vmn2r93

Down-regulated or lower (265):
4921509C19Rik, 4921536K21Rik, 4930433I11Rik, 4930471G03Rik, 4930503H13Rik, 4930560O18Rik, 4930562C15Rik, 9830107B12RIK, A630001G21Rik, Abra, Acaa1b, Acbd7, Adam34l, Akr1c21, Alas2, Aldoart1, Ang6, Ankar, Ankrd1, Arhgef33, AU015228, BC002059, BC049702, BC094916, BC147527,
Bpifa2, C4b, Ca8, Catspere2, Cbln3, Ccdc62, Cd209e, Cd7, Ceacam11, Ceacam14, Cfi, Clca1, Clec4d, Cngb3, Crh, Crnn, Crtam, Cryba1, Crygn, Cstdc2, Ctla4, Cyp2a22, Cyp2c67, Cyp4a12b, D830030K20Rik,
Defa20, Defa22, Defa26, Defa31, Defa32, Defb29, Defb46, Dmrtc1b, Dpep1, Dthd1, E330034G19Rik, Efcab6, Eif4a3l1, Epo, Ereg, F12, Fam25a, Fbxl8, Fcrl1, Fmo3, Fmo4, Gabra6, Gcm1, Gcsam, Gfap,
Gh, Gjb3, Glipr1l2, Gm10670, GM19788, Gm20747, Gm20809, Gm20854, Gm2888, Gm3020, Gm4871, Gm5082, Gm5458, Gm5478, Gm6034, Gm6937, Gm9, GMCL1L, Gml, Gmnc, Gngt1, Gpr50, H2ac22, Hamp, Hbb-b1,
Hbq1a, Higd1b, Hottip, Hs3st3b1, Hsd3b3, Htr3b, Ifi209, Ifi35, Ifna12, Ifna14, Ifna16, Ifnl2, Igkc, Igkv4-68, Igkv5-43, Il16, Il36b, Iqcf1, Kcne2, Klhl38, Klhl40, Klk1b11, Klra4, Krt39, Krt8,
Lce1c, Lce1l, Lefty2, Lgalsl2, Lilra5, Lilra6, Lyg2, Magea6, Mir146b, Mir152, Mir196a-2, Mir201, Mir33, Mir683-2, Mir717, Mrgpra6, Msr1, Muc13, Myf6, Myoz2, Nek2, Nnmt, Nt5el, Nup50l, Or10a2,
Or10ad1c, Or10d4, Or10x1, Or11h6, Or14a256, Or14j10, Or1e22, Or1j16, Or1o2, Or2a25, Or2b11, Or2f2, Or4a39, Or4c106, Or4c12b, Or4c35, Or4c58, Or4k40, Or4z4, Or52a24, Or52n4b, Or52p1, Or55b4, Or56b2j, Or5p61,
Or5p80, Or6c211, Or6c2b, Or6k14, Or7e178, Or8g2, Or8g23, Or8g33, Or9m1b, Osr2, Pbk, Pgls, Potefam1, Ppif, Ppp1r17, Pramel19, Pramex1, Proc, Prss43, Psg28, Ptk6, Rab44, Rbl1, Rgs13, Rhag,
Rprl1, Rprl2, Rprl3, Rrad, Runx3, Saa1, Saxo5, Scara5, Tdh, Siglecl1, Skint11, Slc25a48, Slc45a3, Slc60a2-ps2, Slc7a15, Smgc, Snora2b, Sp140, Spata31, Spata32, Speer1m, Speer6-ps1, Stfa1, Svs3b, Svs5,
Sycp1, Tas2r103, Tas2r116, Tcra-V22.1, Tdo2, Tex13a, Tex24, Tigit, Timd4, Timm8a2, Tmem174, Tnfrsf17, Treh, Trgv6, Trh, Try5, Ttc32, Ttr, Tulp2, Ugt2b37, Upk3a, Usp51, Vmn1r142, Vmn1r143, Vmn1r151,
Vmn1r158, Vmn1r168, Vmn1r174, Vmn1r178, Vmn1r196, Vmn1r198, Vmn1r35, Vmn1r45, Vmn1r46, Vmn1r51, Vmn2r107, Wfdc18, Xist, Xlr3b, Zc3h12d

Study: GSE33372
